Organism: Rattus norvegicus
Source: Enrichr library DrugMatrix
Set type: genes differentially expressed in rat or human cells and tissues after a compound
Resource: https://ntp.niehs.nih.gov/drugmatrix/

Up-regulated or higher (261):
Lifr, Ranbp1, Slc38a2, Arrdc2, Rpl10a, Ier2, Zfp36, Plaat3, Ran, Pitpnb, Abcc6, Dnajc12, Id2, Cd74, Itih4, Srm, Alad, Fam120a, Ptpn11, Manf, Plpp3, Rps19, RGD1561181, Zfp36l1, Pop5,
Gdf15, Rybp, Eif4a1, Dmgdh, Myh9, Rack1, Rheb, Fabp1, Cited4, Hspe1, Plk2, S100g, Rarb, Tpcn1, Selenow, Pnpla2, Tnf, Pgls, Sds, C10h5orf15, Pklr, Fetub, Tsku, Bzw1, Prodh2,
Ceacam1, Rps15, Atf3, Slc38a3, Id3, Fem1b, Pck1, Rbp1, Ibsp, Txndc12, Pts, Vegfa, Mgmt, RGD1563521, Serping1, Slpi, Rps11, Cox7b, Rpl12, Npm1, Isyna1, Srd5a1, Iah1, Tnfrsf9, Txnip,
Cdk1, Plbd2, Adgre5, C1qbp, Mrpl9, Smpd1, Cideb, Eif2s2, Sult2a1, Eif3g, Tpsb2, Sparc, Wbp2, Eef1b2, Serpina11, Rpsa, C1qb, G0s2, Gusb, Mif, Ddx24, Serpina3n, Rps10, Net1, Dctpp1,
Tcp1, Cops4, Armc10, Rpl6, Abhd2, Cyp2e1, Etfb, Rps5, Rps6, C3, Hal, Fkbp11, Kcna2, Rpl29, Hmgn1, Dgat2, Rps17, Fth1, Ndufb8, Septin9, Pfkl, Lrp1, Eif2s1, Ctbp1, Rpl35a,
Snw1, Yrdc, S100a16, Atp5mc2, Apoe, Mogs, Ppp1r3c, Selenof, Hspa8, Agt, Phb2, Rpl32, Fah, Cfi, Serpina7, Slc37a4, Uba2, Cxxc5, Prph, Atp5f1c, Tmem176a, F5, Slc25a25, C17h6orf62-ps1, Igfbp2,
Haao, Rps3a, Cfl1, Reep6, Flna, Brd2, Ncln, Ephx1, Lman1, Selenoh, Psmb3, Cyp2f4, Atp5f1d, Rfx7, As3mt, Copa, Nsun2, Akr1a1, Cyp2c6, LOC685548, CES5, Avpr1a, Dpp4, Slc22a18, Hao2,
Naxd, Gne, Atp5f1a, Marchf6, Rpl23, Lyve1, Junb, Oaf, Nop53, Ubqln1, Nfe2l2, Prdx4, Bri3, Rpl10, Psmb4, Trim28, Tnfsf12, Alcam, Ldlr, Son, Jun, Tln1, Zeb1, Rps8, S100a4,
Cnot8, Acta2, Kctd6, LOC100910973, Mgat1, Tagln2, Btg2, Asgr2, Osgin1, Lmcd1, Gc, Vtn, Cnn3, Col18a1, G6pc1, Psmb10, Mrfap1, Stmn1, Atp5po, Furin, Mrps12, Tat, Nudt4, Hrg, Ltbp4,
Nr0b2, Cmtr1, Orm1, Tyrobp, Tgm2, RT1-Da, Cxcl12, Slco2b1, Mmp15, Acy1, Tubb4b, Fos, Osbpl9, Stat3, Cdh1, Btf3, Sptbn1, Psmd2, Uqcrh, Apoa1, Slc40a1, Slc39a8, Slc34a2, Lcat, Eif3h,
Insig2, Fam98a, C1qc, LOC100125365, Alb, Tubb5, Ammecr1l, Prlr, Clu, Wbp1l, Mst1

Down-regulated or lower (339):
Me1, Nit1, Pyroxd2, Rdh11, Sult1e1, Aldh3a2, Nlgn2, Rarres2, Bcas2, Glod5, Ppif, Pacc1, Csad, Vmp1, Fmo5, LOC120102456, Dhtkd1, Slc10a1, Ccz1, Sc5d, Psma2, Ca5a, Tmem14c, Serpina3m, Ldhal1,
Acp2, Stac3, Selenop, Ndufa5, Ei24, Cmbl, Apoa2, Eef2, Emc2, Dnajc3, Acat1, Echdc1, Mpc1, Hp, Slc39a4, Timm17a, Acadvl, Mag, Pnrc2, Slc19a2, Icam1, Adh4, Cavin3, Pgap6, C4bpb,
Nr1h4, Isca2, Ndufb11, Tst, Tmbim6, Swi5, Map2k5, Acsl3, Enpp2, Gnai3, Idi1, Serpina3c, Nupr1, Lamtor4, Ugt2b15, Tm4sf4, Hmg20b, Nit2, Pex5, Ldha, Ehhadh, P4hb, Rcbtb2, Spcs3, Slc66a2,
Acox1, Fdft1, Cyp51, Hsd17b6, Slc35b3, HSD3B, Rps20, Cstb, Clpx, Cp, Otc, Gls2, Adora3, Smad5, Cyp7a1, Cmpk1, Sert1, Slc22a7, Lactb2, C4bpa, Npc2, Copb2, Aadac, Upb1, Ddhd1,
Psmd9, Gstm1, Gsta3, Gnmt, Cdc50a, Hadh, Cpb2, Mtarc2, Lypla1, Mrps33, Ethe1, Gamt, Serp1, Asic3, Azgp1, Adtrp, Acsl4, Rbm8a, Fads2, Rnase4, Tprg1l, Mtarc1, Cd1d1, Msmo1, Slc27a2, Ninj1,
Cyp3a18, Apoc1, Dhrs3, Mtch2, Acadl, Ppa1, Cyp3a23-3a1, C9h2orf69, Acaa2, Sar1b, Cpt2, Usp18, Mat1a, Pex11a, Oas1k, Nr1h3, Decr1, Dpys, Fmo1, Fahd1, Gys2, Suclg1, Kynu, Sec11a, Cyp2a2,
Baat, Mdh2, Ca3, Rcl1, Gsta2, Cyb5a, Psme1, Gbe1, Uox, Sub1, Adss2, Fads1, Ndfip1, Srsf11, Rnf130, Rbis, Taldo1, Plg, Aadat, Ebp, Adipor2, Pabir1, Dmac1, Lgals8, Cops9,
Cpq, Galnt11, Apcs, Pgk1, Vnn1, Emc3, Cpt1a, Xylb, Bet1, Ppcs, Acss2, Pxmp2, Slc25a20, Crem, Tmem256, Sdf2l1, Esd, Dram2, Ube2b, Mrpl17, Hadhb, Prdx1, Pbld1, Pgrmc1, Asgr1,
Acadm, Ahcy, Fahd2a, Rdh7, Slc22a1, Fabp7, Erp29, Nrep, H1f0, Bmal1, Tmem97, Hsd3b7, Bkgd, Fh, Pmvk, Pdia5, Hmgcs1, Cd302, Hacl1, Rab38, Mlycd, Babam2, Popdc2, Nnt, LOC120101643,
Hebp1, Crot, Nme2, Sdhb, Comt, Pgrmc2, SULT1C1, Cd14, Dynlt3, Ube2l6, Nipsnap1, Dstn, Smim14, Prelid1, Kansl1l, Acly, Slco1a1, Apoa5, C5l1, Napa, Atp5mc1, Cox7a2l, Pnp, RGD1565889, Ostf1,
Tsc22d1, Gldc, Psmd13, Adora1, Atp5mf, Pigr, Fasn, Acaa1b, Adi1, Tmem254, Psma4, Psmc1, Shmt2, Plekhb1, Tbca, Cyp2c11, Vdac2, Canx, Ces1c, Hsd17b12, Vps29, Ctsc, Gdi2, Lamtor1, Tacr1,
Rab17, Abcb11, Fbxw5, Mgst1, Pdia3, Mrps5, Tuba1b, Tcp11l2, Txndc15, Gabarap, Timm23, Gk, Urah, Sod2, Vps51, Pecr, Mcee, Hspa5, Chmp5, LOC302085, Tmt1a, Ppp1cb, Nudt7, Cyp2c22, Slc2a2,
Creg1, Depp1, Dpyd, Amacr, Acsl1, Ctsl, Cycs, Chst10, Rad23b, RGD1565157, Cept1, Atp5mc3, Yipf1, Rida, Ugdh, Pah, Khk, Retsat, Akr1d1, C9, Cyp1a2, Gjb1, Cela1, C1qa, Mrpl15,
St3gal6, Pttg1ip, Cisd1, Psma1, Tpt1, Sephs2, Sult1a1, Glul, Notch2, Cth, Psma6, Gfer, Tmem218

Gene list: Beta-Estradiol 3-Benzoate-25 mg/kg in Corn Oil-Rat-Liver-1d
